Gene set: BRD-U25771771_-666_MCF7_6.0_h_10.0_um
Species: Homo sapiens
Database: Harmonizome dataset LINCS L1000 CMAP Signatures of Differentially Expressed Genes for Small Molecules
Set type: small molecule perturbation
Association: gene-small molecule associations by differential expression of gene following small molecule perturbation
Measurement: gene expression by L1000 assay

Increased expression (74):
1060P11.3, ABHD4, ACKR3, ANKRA2, AQP3, BNIP3L, BTG1, CACNA2D2, CARMIL1, CCN2, CCNG2, CDK19, CEACAM6, CEBPD, CITED2, COL1A1, CRABP1, DEPP1, DEPTOR, DUSP1, EFEMP1, EFNA1, ENO2, ERBB2, ERBB3,
FN1, FOXO4, GADD45B, GUSBP3, H1-2, H2AC6, H2BC12L, H2BC21, H2BC5, HBP1, HES1, IER3, INSIG1, INSIG2, KDM3A, KLHDC2, KLHL24, LTA4H, MAOA, MSN, MXI1, MYC, NFKBIA, NNMT, NPC1,
NUPR1, PDCD4, PEG10, PIK3IP1, PNMA2, PNRC1, RAP1GAP, RHOB, ROBO1, SAT1, SCD, SCNN1A, SELENOP, SERPINA3, SH3BP5, SIK1, SLC5A6, TF, TFPI, TM4SF1, TSC22D1, VAMP8, VIM, XIST

Decreased expression (55):
- GAS2L1 (growth arrest specific 2 like 1)
- KDM5D (lysine demethylase 5D)
- PPRC1 (PPARG related coactivator 1)
- GRWD1 (glutamate rich WD repeat containing 1)
- CHERP (calcium homeostasis endoplasmic reticulum protein)
- SLBP (stem-loop histone mRNA binding protein)
- FASTKD5 (FASTK mitochondrial RNA regulator 5)
- ASRGL1 (asparaginase and isoaspartyl peptidase 1)
- ZWINT (ZW10 interacting kinetochore protein)
- YTHDF1 (YTH N6-methyladenosine RNA binding protein F1)
- COL4A5 (collagen type IV alpha 5 chain)
- PPIF (peptidylprolyl isomerase F)
- EIF1AY (eukaryotic translation initiation factor 1A Y-linked)
- MCM10 (minichromosome maintenance 10 replication initiation factor)
- DKC1 (dyskerin pseudouridine synthase 1)
- WDR1 (WD repeat domain 1)
- DTL (denticleless E3 ubiquitin protein ligase adapter)
- PAK1IP1 (PAK1 interacting protein 1)
- GALNT3 (polypeptide N-acetylgalactosaminyltransferase 3)
- CCNE2 (cyclin E2)
- HIC2 (HIC ZBTB transcriptional repressor 2)
- CHORDC1 (cysteine and histidine rich domain containing 1)
- NT5DC2 (5'-nucleotidase domain containing 2)
- GYG1 (glycogenin 1)
- HSPH1 (heat shock protein family H (Hsp110) member 1)
- JMJD6 (jumonji domain containing 6, arginine demethylase and lysine hydroxylase)
- C2CD2 (C2 calcium dependent domain containing 2)
- NAA15 (N-alpha-acetyltransferase 15, NatA auxiliary subunit)
- PCDH9 (protocadherin 9)
- MAK16 (MAK16 homolog)
- DNAJC9 (DnaJ heat shock protein family (Hsp40) member C9)
- TATDN2 (TatD DNase domain containing 2)
- KIAA0232 (KIAA0232)
- GABRE (gamma-aminobutyric acid type A receptor subunit epsilon)
- CDC6 (cell division cycle 6)
- FEN1 (flap structure-specific endonuclease 1)
- POLE2 (DNA polymerase epsilon 2, accessory subunit)
- YKT6 (YKT6 vesicular SNARE protein)
- KPNA3 (karyopherin subunit alpha 3)
- UGDH (UDP-glucose 6-dehydrogenase)
- TCL1A (TCL1 family AKT coactivator A)
- TCF4 (transcription factor 4)
- DNAJA1 (DnaJ heat shock protein family (Hsp40) member A1)
- NOP16 (NOP16 nucleolar protein)
- CCDC86 (coiled-coil domain containing 86)
- DDX3Y (DEAD-box helicase 3 Y-linked)
- G3BP1 (G3BP stress granule assembly factor 1)
- CDK2AP1 (cyclin dependent kinase 2 associated protein 1)
- EXOSC4 (exosome component 4)
- NUP98 (nucleoporin 98 and 96 precursor)
- FGF13 (fibroblast growth factor 13)
- DTX4 (deltex E3 ubiquitin ligase 4)
- SMTN (smoothelin)
- CCND3 (cyclin D3)
- TFAM (transcription factor A, mitochondrial)
